# ctnnb1 21914722 ls174t lof human gpl570 gds4386

Organism: Homo sapiens
Source: Enrichr library TF-LOF Expression from GEO
Set type: genes differentially expressed after knockdown, knockout, mutation or overexpression of the named gene
Resource: http://www.ncbi.nlm.nih.gov/geo/

Up-regulated or higher (3012):
UAP1, SSR1, TEX10, P3H1, MPRIP, HJURP, HIBADH, CELSR2, TMEM218, PPP1R36, ABCE1, SHC1, TRMT112, TMEM33, DDX23, SAE1, DYNC2LI1, KRTAP3-2, DNAJC25, RAB14, TMEM37, FBXO22, SERPINB6, DENND10, TOR4A,
CLMN, FNBP1, CYP4X1, EZR, DYRK4, RNASEH1, PNO1, NCR3LG1, GSPT2, TINF2, ST13, CDC42EP1, SMKR1, LETM2, IPO7, HINT3, ISG20, IDH2, FGF19, NOLC1, RAB3D, RGMA, SIPA1L2, W87688, TMEM167A,
ZNF451, SDHD, SAPCD2, RETNLB, FAM50B, RAB32, KAT5, HSD17B4, TSPAN6, DOCK5, AKR1C3, EPM2AIP1, 1556962_AT, POLD3, BF438106, TAFA5, KCNJ1, CIDEB, ARPP19, MB21D2, STK16, THAP12, SOAT1, ELMO2, ITPRIPL2,
214110_S_AT, MKRN1, ATXN1, COQ3, UQCR11, NPIPB5, ZCCHC10, PERP, ALAD, ASNS, GATA6, SHH, TST, S100A6, SUPT7L, ACSL3, SPIN3, BHLHE40, NOM1, LMF1, ZNF414, ANXA3, RCC2, EXOC6B, COPG1,
KIT, GART, LOC100505729, RNF103, SIRAL1, NDUFS2, CYP1A1, LRRC31, PMM2, CCNG2, PPFIBP2, HILPDA, MSL1, LHPP, GMEB1, NAGA, NOL8, GLYR1, CYP1A2, TNFRSF18, PKP4, FOXA1, PREPL, NABP2, EPB41L1,
MEGF6, ZNF594, BTC, SGK1, ARPC5, SNORD104, UBE2G1, MYH13, IQGAP3, PLXNA2, NDUFA9, QPRT, MAGEA12, RRP1B, ZWINT, PHF8, COMMD10, KCTD11, SCD, SH2D2A, BTG2, ANKRD13C, FRAT2, BG106093, DRAM1,
ATRAID, CACUL1, PRKCH, CDCA4, TBC1D8, YWHAZ, CDK4, SMCR8, MLYCD, PLCD1, SEC23B, DNAAF3, PSPH, MAT1A, IAH1, ADRA2A, CNPY3, CLNS1A, MSLN, INHBE, PHLDA3, GARS1, VNN3P, CTSF, PARVG,
AI768374, LDHB, LNPK, CCDC69, GSN, TNFSF12-TNFSF13, MYOF, UGT1A6, CEP44, ARHGEF34P, TLE6, GDF11, SPIRE1, HDLBP, MRPL16, LOC730102, ATP1B1, MIEF1, BG250907, HTR3C, ME2, KIAA1549, ANOS1, WWC3, SPATA6,
CAP2, LOC100506761, AP3M1, CSTB, BCL2, ECM1, CDCA2, CENPU, SOD2, BE207755, CLN3, VOPP1, FCER1G, GAPVD1, ASPNAT, C3orf38, SIPA1, SLC37A4, ARL1, AK057525, SNHG3, CSNK1A1, CMC4, RGS12, ADNP2,
ZNF32, GUSB, SP8, GAGE12D, SGF29, ARK2C, SORBS3, CCDC32, AI690169, MT1M, TXNL4A, VANGL1, VPS8, FANCI, LOC100506748, COMT, ZNF182, FERMT1, PABPC1, MGST2, TRABD2A, REXO2, CFTR, ZNF814, SLC16A1,
AA001939, EPRS1, DPM2, IL17RB, RPL10, SKAP2, ATP10A, MOV10, DDX18, C1orf21, METAP1, AK2, AI198212, LTA4H, FADS2, PLA2G6, CBX3, SURF2, HTN3, GSTK1, PIGF, UBE2G2, AI742982, GXYLT2, KMT2C,
IER2, PLD1, MTA3, AL390180, RNF128, HSPA12A, TIMP2, SMAD5, SLC33A2, DLG3, POMZP3, FLNB, HES1, TM9SF3, F8A3, EIF2AK4, SMAD4, NRXN3, SUB1, RAN, MED27, ADH5, LRP6, TTC8, KCMF1,
BLTP1, IER3, KDELR2, ADAM17, MESD, KLC1, MAGEA2B, SLC25A5, MCF2L, XK, FTSJ3, SLC25A32, TMEM183A, LOC100131532, AF088011, ATP5MC2, SDHB, SLC38A10, SNHG7, SERPINE2, MCAM, RPL4, MED29, PA2G4, BHLHE41,
ATPAF2, TMEM181, LGALS8, TIMP1, FSCN1, POU4F1, ELP1, PDE9A, TAGLN, FBXO25, DIS3L, LINC00892, B3GALNT2, NQO1, COLGALT1, TSKU, FBXW7, BC014134, ATP10B, LIG1, YME1L1, TRAPPC8, RNF187, NEDD9, MSANTD3,
MPZL1, SNX16, RPL29, TCF19, CDH3, F11R, NUDT4B, TPD52L1, EXOSC1, PROX1, PLEKHH1, SPINK1, CNTLN, CD44, AI351179, PDGFC, RIOK3, RPS6, NCBP3, HNRNPC, ANP32E, FKTN, DGCR6L, TFDP1, TSHZ1,
TNPO2, IDI2, DGAT2, ZFP62, RPL28, CMTM1, GALK2, 227278_AT, SEMA3C, CRTAP, MSN, ALDH3A1, RLIG1, ATP1A3, TCF12, PTPA, GNE, ITGB1BP1, ZNF516, SMAD6, MKKS, 230657_AT, ZBTB26, TYRP1, PDRG1,
TTPAL, ALKBH2, CTPS1, NRAS, NECAB3, NAA35, LOC100287525, PIGG, SLC6A8, BLCAP, SOCS6, AF090918, PLPP1, 231199_AT, EIF2A, BF724178, RAD51AP1, CDCA7, KLC3, IL37, CETN2, MOAP1, SKA1, RPL37A, SHROOM3,
PARD3, SGMS2, RRM2, RPL13, TNNC1, GPHN, BE962709, RAC3, AQP3, COX7A2L, RUFY2, CYP1B1, CAMSAP1, MYCBP, FUOM, NTMT1, TMEM164, SERPINI1, ESYT2, MRPL39, PTBP1, DMAC1, RNPEP, SECTM1, USP21,
GGT2P, NUBP1, OST4, RPL9, UBE2J1, BF357738, CRIP1, BF723605, CALM1, SLC27A2, EGFL7, DENR, PRDM2, NUPR1, KIF4A, BLM, ELMOD2, KRT8P12, SOX4, DAXX, SRSF10, ALCAM, S100A2, TLNRD1, ETFA,
LOC730101, EFR3B, SMAD2, BC040706, CCDC92, HIGD1A, DONSON, CRYGC, LSM4, SLBP, PTP4A2, PGM1, IARS2, ZNRF1, BCL11A, POGK, PCDHB3, DELE1, JDP2, UQCRC1, HIKESHI, SFR1, FAM110C, CYP2U1, ANO6,
NAA20, LOC100859930, NRP1, RUBCNL, LYSMD2, RBM5, CYP2B7P, BCAS2, NIBAN1, SPA17, SLC1A4, PTGR3, ATP5PO, SPPL3, CNN3, NARS2, ASPH, LBR, SMAD3, PHGDH, PNPO, DDB2, ANXA11, CARS1, GSDMB,
ZNF558, INIP, LINC00938, TMBIM1, MID1, PTPRN2, BGN, RAD23B, AF090948, TMEM14B, RANBP1, ZNF260, USP49, CPSF6, IGFL2, PRSS3P2, ANXA2P2, RPUSD4, SLC28A3, GRPEL1, AI821585, GCLC, SS18, GBP1, TRAF3IP2,
LOC100288911, AL109698, DOCK8, PRXL2A, VCPKMT, FADS1, AI253196, DPY19L4, MITF, SNAPC5, ARHGDIG, HBA2, RPL10A, SMYD3, MBP, SH2D1B, RNF125, APIP, TMEM120A, SEC31A, NMB, DLC1, LY75, SLC4A2, LYRM1,
NCOA1, WSB1, CEP164, RNF167, OVOL1, RRN3, N29590, BE865517, RNF11, PPL, DRAP1, GAS5, BM968760, BF446912, MIB2, SLC39A13, TRIM47, MOCOS, TOMM40, PMEPA1, SLC2A4RG, CCDC40, FITM2, AK098641, SYK,
AW028687, ADD3, NENF, LMNB2, CDK5RAP2, PECR, CLSPN, ELOVL6, LOC642236, ILF2, PROSER1, 231086_AT, BE645154, TMED7, CENPQ, BZW1, FAM162A, ITGA6, BIRC5, EZH2, VEPH1, COPG2, POLR1A, SRSF6, DKC1,
ORAI2, FAM53C, ITSN1, UFM1, BCL10, HMMR, KIF26A, PRORSD1P, NAGLU, AASDHPPT, FREM1, HGD, TOLLIP-DT, TMSB10, NUDT14, ELP3, SLC39A8, FGD5-AS1, COL4A2, NDC80, PLA2G3, AW138815, KIF1C, ZIC2, CTDSPL2,
BC018005, SMOC2, RAE1, FBXL12, ZNF496, SPOUT1, ATXN10, SERTAD2, AA760899, SLC18B1, TRIM32, MEIOB, RPL13A, JPT1, GOT2, MCM5, NAB2, AI827550, PIM1, CACYBP, ATP5F1C, PPP2CA, GEM, ARSA, NAA40,
KIF2C, TRIM43B, SLC39A6, CPXM2, TJP1, R62588, CAD, FUT1, HEXD, RAB2B, NNT, HAUS4, CYB5A, TAP1, TMT1A, AACSP1, DNAJC8, NKX6-2, CSKMT, SERINC5, REG1A, LARS1, EIF2AK1, INO80C, UBE2H,
C18orf32, TTC39A, SPDL1, PTPRF, ABTB2, RNF10, RAB20, AHR, POLR2M, TMF1, ZCCHC8, MAGEA4, DHFR, GAL, ALDH1A1, TRIM38, MAPK1IP1L, F8, NALF1, TIPARP, GLS2, REG4, LINC01138, JADE1, PBDC1,
TM2D3, ATP6V1G1, RAB1A, GALNT1, F2RL1, USP54, RPL37, FBXO21, FNDC3B, CKB, TMEM135, RPS28, H07112, SRR, PLAT, PXDN, AI357639, DHX30, SIX3, MAP2K6, MOCS2, TMEM25, ZNF358, FABP5, MADD,
CLIP2, KICS2, JPT2, ZNF703, TMEM201, AGBL5, LRIG3, AK097952, BC037339, H2BC7, PICALM, SLC1A6, SLC3A1, PCCA, PLOD2, AL050136, CEP72, BE503070, ANGEL2, TXNDC17, ZNF581, AVPI1, SNHG8, C1QTNF3, STAT6,
LOC100505875, AV704017, ZEB1, INPP5A, RPL5, HMGB2, SLC6A19, COQ6, MRPS30, MBD4, ASB4, PIN1, CKS1B, RSL1D1, STARD10, MYCN, STX17, SELENOP, TMEM214, CALD1, MPP2, HUWE1, HES6, ADORA2B, SMTN,
RRP36, SF3B3, HEPACAM2, EPHA4, RNF26, LOC100505946, KDSR, DENND1A, IPO11, ERRFI1, H2AC19, DSC3, NUP37, RRBP1, MPZL2, RGMB, ACAT1, AK021611, 243931_AT, POLE2, RANBP9, FAIM, AGO4, ZBTB2, DPH7,
RPL35A, IGSF9, CDKN2AIP, CHAMP1, JADE2, RPRD1A, DDC, C4orf46, TBC1D13, UHRF1, MARCKS, TFF3, C5orf24, TGFBR3, APLN, ABO, C19orf33, BCAN, CUL7, HINT1, ABHD8, SPRY4, GPX2, DDIT4, FERRY3,
TBCD, PCCB, DPY30, PLLP, ARPC5L, FAHD2A, DNAJB6, HDDC2, IL1R2, PCBP3, PTGS1, CCNE2, TMBIM4, 237065_S_AT, KISS1R, C6orf120, XPNPEP3, THSD7A, TBC1D5, PAK2, GALNT9, TMSB4XP8, RC3H2, TAF1D, DEGS1,
TPM2, ATG13, E2F7, NDRG1, DICER1, SERGEF, VAT1, TMEM74B, SEL1L3, LRATD1, 216505_X_AT, BRD4, FAM91A1, CDC42BPA, SAXO5, PLSCR4, YTHDC2, EIF2S1, DMRT2, GAS6, CALB2, AK3, ETFDH, UBA2, NDE1,
USP39, VAPB, NME4, LOC100287411, THUMPD3-AS1, H60543, NDFIP2, POLR3B, RPL15, ZNF652, SSRP1, UBL3, UNC13B, P3H3, AHCY, MAOB, LOC100131607, LINC00942, TXLNG, CNFN, RERG, UQCR10, PTPRR, TLE2, AI346031,
OXA1L, PDE4D, MRPS18B, ATP8B1, SNRPB, ACACA, UMPS, BF507383, AA688152, PWWP2B, MYH4, HADHB, ABCB7, DCUN1D5, EEF1A1, FOS, TCAF1, TMEM35A, AI809760, GAGE3, KLK1, RAB26, RAD51C, RIOX1, CTDP1,
230074_S_AT, CHD1, DNAJC6, NEK6, SHMT2, SLC35F5, SPATA9, APMAP, ZNF462, SYTL3, MELK, CHST13, MAGED1, COX6C, ICOSLG, CIZ1, CASP10, PSMB2, PCIF1, FGF18, SDCBP, COX5B, TM7SF3, CA2, FLOT2,
220915_S_AT, CNNM1, PPP2R5E, KHNYN, GOLT1A, PHLPP1, LOC641515, PGGT1B, FANCC, SOHLH1, SLC31A1, SRSF3, B3GALT6, SNN, DIDO1, PIERCE2, CADPS, DIAPH3, R30807, SH3BGRL, EEF2, LGALS3, HEXA, PLEKHA2, SLC9B1,
ENTR1, BF516341, BE271180, DHRS2, H3P6, ASPHD2, AIFM3, TMEM129, AW204095, AIFM1, 216414_AT, ANXA4, SNX17, EXOSC2, NAB1, AA279691, ACSM3, PDZD8, PYCARD, RPS18, AK025126, AA781404, ATP2A2, ALOX5, CYC1,
TMEM139, GYG1, FAT1, RLIM, POU2AF2, H2BC21, DEPTOR, NUP62CL, KBTBD11, PEBP1, IDH1, AK025975, ITPR3, ZNF367, STON2, CNTNAP4, HSD17B6, LOC400541, PLCXD2, FOXO6, BMP8B, RPP14, KMT5B, MRPS27, NT5DC1,
FBXO5, PI4KA, RDH14, ERP44, BF691045, KIFC2, COLCA1, GTSE1, PLAC8, ECI2, LETMD1, S100A10, SLC7A5, SSH2, NORAD, GPR160, DECR2, OAF, REG1B, GCA, AIMP1, TCF4, LCMT2, TRIM4, PSMD12,
SOX9-AS1, DENND6A, RSAD1, OGA, BC042907, KLHL13, PLEKHJ1, CFHR4, NDUFS4, CCDC61, IFITM1, KCTD14, DERL1, ARPC3, MORC4, TRAPPC11, SLC44A4, DCAF11, LTBP3, MRAS, VPS13B, BDKRB2, SCMH1, S100A16, P2RY12,
DERA, AFF1, USP36, LSG1, PCK1, ITM2B, CRACDL, GAS1, NSD2, GJB3, ERFE, PRAP1, PCDHB2, CAMKMT, COMMD1, BLOC1S1, ATP5PF, DUSP6, PSTPIP2, MMP1, ZRANB2, CRIP2, DSTN, PRODH, ZRSR2,
231365_AT, P2RX6, RBFA, C1QTNF1, TCF7, WDR76, ADRA2C, MIR4453HG, UGT1A1, RPL22, SNHG32, IDH3G, RNF144A, TNFRSF21, RPS15, HERC2P9, CDKN1A, OARD1, PTPRJ, GOLT1B, LRRC8A, PIAS2, AKR1C2, SERF2, EHMT1,
SH3KBP1, KSR1, RPL31, LOC100506125, BTN3A2, BQ184262, AP1M2, MRTO4, CBLB, EIF3CL, SLC66A3, EFR3A, MPHOSPH9, DECR1, LCN15, NOP56, AI816849, RPLP0, ACP3, HAS2, DBN1, MICOS10, ZBTB45, BAG6, LZTFL1,
TBX3, KMT2A, PIEZO2, DPEP1, DDX55, GRB10, ZNF787, BU617042, SEC14L1, AI081227, CA13, AA846756, MMAA, MPP1, TPP1, NBL1, LRP10, CRYZL1, CPM, REXO4, CAPRIN1, BF841212, ISCA1, SYNGR3, RHBDL1,
DEGS2, SLC25A11, MTHFD2L, IRS1, DBT, SHROOM1, CLDN2, CXXC1, NPC2, PLPPR1, ABCC6, MBD1, RAB18, SLC27A4, WDR4, GGT1, LOC100507063, TRIM44, GH2, ABCA7, TRMT61B, CTNNA1, UCK2, GFPT1, ARL4C,
PROCR, LOC100128822, FYN, EREG, FAM3A, CHN1, MIB1, KLF12, GPSM1, MAPK8, RABL6, PCBP4, LAMTOR4, TAF7, W58461, UQCRC2, PCK2, 234852_AT, OPTN, PABIR2, PDZD2, PRUNE2, MICALL2, GLRX, SACS,
CAPN8, NT5C3A, PDLIM5, PPIA, TBC1D24, ECI1, HYDIN2, ENTREP3, ZNRF2, RHOU, ATF4, FLJ30679, MCM4, UBAC1, NUDT16L2P, TCEA3, EBPL, TUFT1, TNPO1, SMIM7, ARL2, 222288_AT, RTTN, EPPK1, ZDHHC5,
TYMSOS, LOC283070, LINC00957, KLF11, CRY1, KLF6, ZNF672, EIF2S3, STOML1, HERPUD2, NFIL3, AIRIM, MPV17, HACD2, FXYD3, PPP4R3B, VPS51, CYSTM1, KIF9, AU157881, ORMDL2, CD24, 221963_X_AT, TBCB, 228275_AT,
LYRM4, NFAT5, TACO1, LSM2, CDC42EP3, UCK1, MRPS10, SLC30A9, LOC254896, WARS1, SLC35F6, ZNF286A, BPHL, ZNF780A, NADSYN1, TMEM231, PSMC2, ERCC6L, ABI2, DNAJC9, LTAP1, SRSF1, SUMO3, LPCAT2, H2BC12L,
SLC35D1, CIB2, EIF2AK3, B3GAT1, ACLY, DLL3, TTI1, HKDC1, DLL1, RWDD2A, RSU1, NDUFV1, RAD51, AK055960, SBF2-AS1, MAML2, EMCN, GAGE8, NIPSNAP2, POLE3, TRNP1, PPP3CB, IFI30, KIAA1217, RBCK1,
MICB, ZNF407-AS1, USP4, ME1, ETV6, WIPI1, APH1B, MYO5B, RPS15A, ZNF204P, PITPNC1, BC043411, CAMSAP3, PIEZO1, 220837_AT, EPHB6, AI694242, B3GNT2, NOX1, C9orf152, HNRNPA3, VMA22, KNSTRN, TASOR2, SDHAF1,
CD70, FBXO2, NPEPL1, IGF2BP3, CCDC78, E2F5, FNDC10, DYNC2I2, COQ10A, ARHGEF26, C5orf22, BE673671, FH, PEX13, GPALPP1, DSG2, ANKRD13C-DT, FLJ41757, YTHDF1, AK026452, KLK12, LIG4, DNPH1, TPX2, STAM2,
ATF2, ALYREF, RAB3GAP2, AGT, RRP15, DNAJC4, BAIAP2, VSNL1, XPO5, BF515485, PMPCB, GLS, SEC31B, TNFRSF10A, SLC22A14, FBXO28, RPS4X, STMN3, CDC50B, NEO1, RRM1, USP30, PRR14, TJP3, EIF3A,
AA824321, H6PD, BDH1, ZCCHC3, PPIL3, RBM6, SPATA13, CDPF1, RPL24, KLHL35, SLC49A3, SNAP23, BM676963, RPS17, IMPA1, CHKA, HIGD2A, SORBS2, MMS19, GPRASP2, TXLNA, PNKP, DYNC1H1, FOXO1, DIPK1A,
ANKRD22, POLR2D, KLK6, MSRB2, PAOX, CCR2, TOX2, LAMTOR5, SPOPL, SLC25A6, NUP210, TM4SF4, SIK1, S100A14, RIMS3, CD99L2, RAC2, WWOX, FTX, DGCR8, TERF2, ARHGAP1, LARGE2, RTCB, ALDOC,
PCSK5, LINC03040, RBM15, CALM2, DPH6, SEMA3F, ROBO1, SRRT, NDUFS6, PDIA2, GCLM, SEMA6A, TIMP3, AA398756, SIAE, SLC75A1, STK24, NDUFAB1, 229255_X_AT, BE780360, LMAN1, GJA1, ASPHD1, RPAIN, VRK1,
DUS3L, DST, AGPAT3, BC035326, ELOVL5, RNF138, AP3S1, MTHFR, NOP10, ATOH1, HMGN3, GAMT, SPG11, PSIP1, DDX51, BF509117, TTL, CNDP2, TMTC3, C9orf40, CHAC1, TSPO, SMARCD3, ASAP3, CUX1,
OAT, CCDC88A, MPST, PLAGL1, NAT9, GALM, C15orf61, BC041907, PUM1, AIFM2, IRGQ, MASP1, ATAD3B, C1GALT1C1, RANBP6, HEPH, NCKIPSD, HAUS2, TYW2, EIF3L, NCBP1, HSPA14, BC033344, ERVMER61-1, HOXB7,
SPSB2, LIMA1, SNRPD1, PTENP1, 236877_AT, CCDC71L, DOP1B, SECISBP2, SERPINH1, SERPINB5, ZMAT3, TAFAZZIN, MCCC1, MACC1, KEL, AVL9, NUDCD1, CYTIP, GALK1, CSTF2T, POU2AF1, UBE2D3, CLN6, VAPA, CUEDC2,
RBM38, PRSS3, PTGFRN, BRAP, PLPP5, ACADS, DPH5, CEP20, ATP5MC3, OBSCN, SAP30, SLC23A2, LOC100509302, PTBP3, CGA, CAVIN1, IP6K2, RAB11FIP1, AGK, PDHX, UGT2B17, IFRD2, PHYH, PPP2R5C, TP53INP1,
DEPDC7, BE468087, MERTK, AW902013, FAAH, DSP, RB1, ATP5IF1, SLC41A1, PRCP, ANXA1, ZCCHC17, MTHFD1L, TDG, ATP5MJ, DDX19B, BE672607, TMEM80, NMU, NAT14, RAP1GDS1, RTN3, TYMS, MIR3667HG, NOL3,
TPT1, LRPAP1, LOC100506343, MICU1, MT-ATP6, SLC25A4, MTDH, GGCX, BC014318, 221648_S_AT, ATG3, INPP1, SUPT6H, NSMAF, CRAMP1, BC038549, ZNF562, YWHAG, HSPH1, IFI16, BUB3, ARLN, LRP4, H2AZ2, CELF2,
HYI, SEPTIN1, STIL, ILF3, 226231_AT, ANXA9, GDPD1, CHERP, CAPN10, WNT4, HNRNPA2B1, RPS3, AW242820, HTATIP2, B4GALT5, ZFAND2B, CD58, GAREM1, AK024568, CYREN, FBLIM1, TXN, GLE1, 229417_AT, IQCK,
RPS27L, YWHAH, AI935541, CNBP, FOXRED2, BG490453, YLPM1, SYS1-DBNDD2, SSR3, LOC338620, 216565_X_AT, CLIC1, TM4SF1, CAPN2, LOC339260, SET, ADA, CAMLG, U79301, ITPR2, YIF1B, KRT75, FAIM2, AREG, SDHAF3,
SSU72, NCAPD2, PRNP, ITGB5, POLR2K, LOC100507602, ICAM4, ANLN, HSD3B7, AAMDC, ATP5PB, AF086256, PHC1, AGMAT, LOC100505989, SLC71A2, CORO1A, MCM10, RHPN2, NIBAN2, RNF111, MIP, UST, CDK1, TMEM158,
AK022350, BF970044, CRK, COG5, EMC3, COX4I1, CNOT9, DPP7, VWA1, FCAMR, ETV5, PRAC2, CCAR2, TMEM165, BAG5, CXXC5, ZWILCH, BM975756, ORM2, ST14, 1556602_AT, ESRRG, P4HTM, LOC100506922, DLEU2,
PRRG4, PIGR, HOOK2, VRK2, LETM1, IMMT, ARL6IP6, CREM, GUSBP15, POU2AF3, RERE, C1orf116, EPHB3, KLHL29, DOLPP1, PALD1, MED22, WIPF2, KLK10, DHRS7B, RPUSD3, ATF6, MAP3K13, AGPAT2, ZNF682,
SLC25A21, NXT2, DCLRE1C, ITM2A, ZMYND19, OVOL2, CDCA8, ANKHD1, 231311_AT, UBE3C, ATP13A2, AI280131, CIMAP1B, R41296, ZNF638, MLPH, FCRL4, PDCD4, P2RX5, FOXC1, IKBIP, TDRD10, AV700946, DHRS7, TRIM22,
CYFIP2, MAPRE2, ZNF174, ILDR2, UBE2K, PSMD5, RPL23A, DKK1, MDFIC, SLC3A2, TMEM126A, STK35, GTPBP2, FZD8, SKP1, ANKHD1-EIF4EBP3, ACP1, FAR2, DCTD, SCLY, TNFRSF11A, AZGP1, GAGE12F, VPS4B, ZNF609,
CXorf38, LUC7L3, DCTN1, MTERF2, TSPAN5, COL6A1, IL13RA1, VMA21, ESD, SGMS1, ACSF2, UGT1A9, POLR1D, HOXA10, LAPTM4A, IPO9, LITAF, AK024523, UBE4A, CAB39, EPB41L4A-AS1, AF009266, MGAT5, ING3, TKT,
C18orf54, CYB5B, MIER1, HPS1, FGFR4, HADHA, RPL41, KCNQ2, WDR77, UCP2, ERMP1, DHX57, MROH1, SLC35B4, PGRMC2, AI458208, AL049307, GHDC, NDUFA1, RTN4RL2, FAM120A, PPP3CA, FOXJ1, CYP3A5, ZNF544,
ANG, ELP2, TUBB3, SMIM20, AGPS, GGA2, ITGB4, HID1, TSPAN1, AW629461, CEP63, CA12, POLDIP3, GTPBP10, FAM43A, LMNA, PAFAH2, AIF1L, CCNG1, FGF9, ZBTB20, LOC100129034, H16725, BTNL8, DUT,
216568_X_AT, SYNRG, FIBCD1, KCNH2, ELF3, VIL1, BE739287, PAM, PGAP1, APBB2, UBE2N, DTYMK, LOC100506380, GAGE1, IL33, SEZ6L, MFHAS1, OSGEPL1, TRIB3, GPR107, AA502384, MARVELD1, LYRM7, CISH, ME3,
214801_AT, C2CD4A, FAM13B, CDC6, MKI67, PDIA6, ZC3H13, ACOT1, AP1S3, NEIL3, CXADR, NUAK1, LOC201651, MBD2, UPF3A, CCNB1, LPIN1, NMRK1, CALCA, PLPPR3, BF000597, PRSS2, DPH3, KIF20A, VPS33B,
TPRXL, TIMM8B, RPS2P45, PKIG, CHAC2, CRYBB2P1, GRB2, TMED4, BF061590, ZBTB18, EXOC6, BLTP3B, CHD4, INF2, IFITM3, VPS28, ANXA10, PDCL, DLAT, NR1H3, PHLDA1, NOL6, TRAP1, GUCD1, AK027107,
C2CD2, HNRNPA0, PDLIM1, AKR1C1, MYRIP, GFM2, BIRC6, RHOQ, TXNRD1, NDFIP1, MTRR, ARMCX6, EIF1AX, FBXO6, CYB5R2, SLC44A3, RWDD4, TOMM20, KLK15, BF593636, VGLL4, BF844863, CHD2, TCF7L2, DPF3,
AI612775, TBC1D8B, TEDC1, TMEM230, STING1, STAMBP, AW615179, ANKIB1, AU147295, PCGF3, SAC3D1, NRSN2, LOC339685, TRAPPC12, AI762077, TTC39C, COMMD5, XRCC5, ESPN, COQ5, E2F6, TNRC18, NOSTRIN, PSMD1, AL137645,
LOC100507150, KIF13A, DMPK, KCTD9, MICAL1, FUT8, DDX1, SIRT5, H19, PKM, AK024558, KRCC1, UNC5A, CCDC196, PTPN2, KIF21A, AL049299, SUCLG1, AA088446, ZC3H7B, RILPL1, TRIM29, EIF3B, NEK3, NASP,
RPL36A, GBP3, COA1, ST6GAL1, HYKK, EMSY, PKIB, TOX3, LOC729680, JAG2, AKR1B10, MRGBP, CORO2A, SGCB, AARS2, RPL30, CASP4, ZNF704, PPM1B, MRPS16, RPL17, ELOVL3, BF059070, EDDM3A, ALG8,
RBM39, POLR2F, DTX2, QSOX2, GGNBP2, JAK3, HCCS, ABCA11P, CYB561D2, BDH2, YY1, EPC1, MKLN1, DNMT1, CRYL1, PAPSS2, FAM149A, EIF5, OIP5-AS1, RTN4RL1, NAP1L1, ZC3H7A, TUG1, PITPNM1, S100A11,
BTBD9, SIX2, OSBP, TMEM245, NSFL1C, ALDH1B1, PTGES, NOB1, GATA2, DNAJA1, SIDT2, MRPL33, CPT1A, FBXL20, ALKBH7, CTTN, IL15, AI693193, TMEM41B, NIPAL3, PSEN1, ARCN1, GLIPR2, GPR161, GPRC5B,
PRORP, MSI2, CCN3, RSF1, OPA3, NCOR1, RELCH, MYEOV, MVK, ST3GAL4, AURKA, GOSR2, NKX2-3, UQCRH, BCL2L12, KRT3, GUF1, SAR1A, LLPH, SULT1C2, MUC5B, XKR8, MTG2, UTRN, SIK3,
TBL3, ATP5MG, EIF4E, NAA30, TERF1, CACNA2D2, LOC153546, RMDN1, TP53I3, SYNCRIP, RNASE4, CMPK2, ENC1, LOC100134361, SYNJ2, PCMTD2, RPS23, VAMP3, RIMBP3B, ZCCHC2, THEM4, MAGI1, ASCL1, CD55, SLCO3A1,
DNAJC1, IRF9, STRN3, ZNF747, WDR83, FAM20C, LAD1, CCNP, SEC11A, ATP2C2, MOB4, FOSL1, TTF1, FBXL8, RABEPK, MXRA7, WDR20, ANKRD40, SYT12, MALSU1, GRHL1, NACA, VCL, DEF6, TGFB1I1,
SLC19A2, H3C10, MACROD1, NRGN, AI138418, FBXW5, CDC26, CLIC4, ZBTB6, CDK7, DUSP16, SUN1, AA045174, HYAL3, PCDHA1, MAP1LC3A, SMARCA4, ZNF488, HDAC3, KCNN4, SH3YL1, AI540253, CD6, NUDC, ARHGEF40,
SFXN4, TBX5, HIP1R, PM20D2, SMARCC1, LOC92249, KCNJ5, ARK2N, THNSL1, MCRS1, ZNF271P, NHLRC3, ST6GALNAC4, RPL21, DNHD1, EEF2K, SCO2, SRPRA, BCKDHB, PRDX5, EDN2, KLK11, ACTR3, ENPP1, ARHGEF10,
CYCS, GALNS, IRS2, CAMK1D, PTPRO, NARF, IL17RA, KAT6A, TPM1, CUL2, EIF3H, ACY3, LAMP2, PODXL, PUS3, AKAP12, NRARP, T89044, AA506997, SIVA1, SAT2, MAP4, HSPB1, PDE8B, EPHX4,
DCPH1, UGT1A3, HEATR3, PABPC3, MUC5AC, ANAPC16, TTPA, MAT2A, GTF3C5, MAN1A1, CNBD2, RHBDD1, SMCHD1, PAIP1, SAP30L, CRIPTO3, SRD5A1, RB1CC1, SLC25A16, RAP1B, CYP2B6, NUDT12, MTPAP, IER5L, LOC646509,
UTP4, DBI, CCT3, RPL34, CHRNB1, CDK2, GALE, TMEM18, AJUBA, DLGAP1, RASA1, TREX1, NKTR, CREB3L1, NUDT6, AXIN2, ADPRM, PIK3C3, ADAMTS4, OLMALINC, ING2, ZNF710, POFUT1, AA447317, TFR2,
ZNF677, YAP1, AA706790, AOPEP, FIGNL1, HNRNPDL, RTN2, CALML4, LHX2, FBXO16, LAS1L, TF, SF3B6, TAF11, NAA50, ALDH3A2, NUDT9, SLC35E2B, AK9, RGS10, USP3, KRAS, DNMT3B, PPM1K, KPNA6,
SFPQ, TLCD3A, LINC01619, CCL15-CCL14, NR4A2, SPNS2, NR2F2, KAZN, PLGRKT, INPP5D, N26620, ID4, TUFM, H2BC4, STEEP1, CYB5D1, POLQ, NDUFC2, MAZ, TMEM61, 239803_AT, NFATC2IP, CHCHD7, ASAP2, ITFG1,
CCDC149, PSAT1, GNAL, OTP, TCEAL8, AA526907, 207470_AT, SF3B2, THAP6, HDHD5, FAM241A, TMEM50A, H2AJ, PYGL, AGR3, BIN1, H2AC6, PRKACB, SATB1, KCTD1, HAUS6, TMEM45B, NBN, NFE2L1, H2BC5,
TMX3, RACK1, EIF2D, 242947_AT, STRADB, BC013077, GOSR1, EIF4A2, ZNF426, KBTBD12, CIAO1, POP1, LOC729887, DAB2, ADGRA2, MELTF, CEMIP2, RPL38, KLHL9, ASH1L, IGBP1, SPON2, CHST3, ANKRD50, MGAT4B,
HSBP1L1, PIGM, GSTCD, SIRT3, KCNS3, GTPBP4, COL18A1, PRSS33, TAGLN2, KLF5, PIP4P2, LTBP1, 241443_AT, BAIAP2L2, DLX1, BC038211, NIPSNAP1, ATRX, ASS1, ETF1, PHYKPL, MRTFA, AK092060, MPC2, GPN1,
NOA1, SPTLC1, LANCL2, CFAP68, SORBS1, CBR3, ADAP2, MORN4, ACSL1, MAN2C1, ARGLU1, MAPKAPK5-AS1, PRIMPOL, RAB40B, BF155672, SRXN1, MTMR4, SND1, PXMP4, UBQLN1, MTERF4, GPS2, AA831943, NME7, BRD3,
TIMP4, LIX1L, GALNT12, WDR55, RHBDF2, NPRL3, RBM33, HDAC2, C6orf62, C1RL, MDM4, ZFAS1, ANP32A, W02209, BICD1, TRADD, DNTTIP2, C1orf52, TOLLIP, VPS35, GCHFR, HS1BP3, MECOM, TCERG1, SNHG5,
BIRC3, PGCKA1, METRNL, KRT19, SLC9A3, RMI1, SLC6A20, IL17RD, ADI1, RCHY1, AI148006, NTPCR, RNASET2, ZBED11, PATE2, RPS3A, KIFC3, PRPF4, MIMS2, LOXL1, EPB41L3, SMIM19, CLTB, FAM9B, SMIM14,
CSRP2, METTL23, KIF11, BF196874, NECTIN3, AF086225, MRPL23, PRPF40A, MRAP, SMIM26, GPC1, NUP62, SLC12A2, TMC5, SIRT2, IER3IP1, TLR3, PIK3R1, HNRNPM, WARS2, NUSAP1, F7, CXCL16, STEAP3, BF515913,
RAB27A, TFCP2, ARHGAP32, ATP6V0A1, MAGI3, FGF21, RPA1, UGCG, FANCD2, BF592832, FOXK2, LRRFIP1, KCNAB2, TIMM21, POLR2L, MYO19, GNAZ, GNG4, EMP1, PGAM1, SOX12, HOXA13, CLTA, MANEA, ZNF200,
HSPA13, CCND1, C11orf52, SELENBP1, CEBPB, EEF1G, UTP6, AA057585, PCMT1, EXO1, XKRX, DIAPH1, TLE4, CTBS, CBX5, MORN2, PDCD11, NUDT4, H2BC12, ABTB1, BIRC7, SLC6A10P, ZNF22, EFNB2, IFI27,
ARHGAP19, VEGFA, DLX2, BF055200, HSDL2, RAPH1, ACSL5, CRABP2, ANXA2, NT5E, TRAF4, LINC00294, N50912, FRAS1, RPS7, GINS1, GPA33, TMEM43, RPS6KA2, AK025030, RCCD1, TMX1, PMF1, MSRA, MACF1,
IL1RN, MFN2, PHB1, HUNK, JAK1, LARP4, GGH, MGLL, MRPL45, LIMS1, HDHD2, SUGT1, BTN2A1, CLYBL, LUZP1, LOC100049716, FGFBP3, RNF113A, KCTD6, GNB1, TIFA, TXNL1, WWTR1, GALNT7, PTPN1,
AW117383, SLC9A3-OT1, CERS2, BC033994, NUP107, EIF4H, RAB38, PEAK1, PLXND1, SDC1, MAD2L1, PSMA2, RPL23, SLC30A7, ABTB3, MYCNOS, CPS1, KRTAP3-3, NME3, TRABD, TFF1, NCAPG2, LOC100506037, HNRNPD, AI919519,
C11orf71, CLCN3, DACH1, SLCO5A1, ZDHHC3, HERC4, KRT17, INPP4B, DSC2, DUSP9, TMEM86B, TBC1D1, LUM, CASP3, SV2C, GADD45A, UBAP2L, PTRH1, CCND2, BC032036, VPS37A, VILL, FDFT1, SF3A1, SLC16A14,
MYO15B, LINC01312, AA526970, AZIN1, SEPTIN8, TJP2, OSBPL10, CAPN9, FAM171B, LRP5, CKAP4, TNFAIP2, TGFBR2, SLC33A1, LMBR1, ZNF776, SLC25A43, PACC1, RPL32, TOMM5, RBM8A, LINC00623, ARL6IP1, LDAH, PTGR1,
NFIA, IDS, ZNF674-AS1, PTPRU, GSC2, SELENOW, PPA2, TPM3, CNKSR3, TMEM256, NES, GDF15, TINAG, ADIRF, PAFAH1B1, MIPEP, CAT, RPL12, RPL22L1, FARS2, ENKD1, RBKS, KRT8, PSME1, CENPL,
FDX1, EFNA5, HMGA2, TXNIP, TAPBP, RPL7, ZDHHC6, NEU2, DNM1, KITLG, PEA15, HADH, RBM3, AKAP8, CRIM1, PPP1R9B, ARHGDIB, ZNG1A, RPA2, CACHD1, RTF1, SEC11C, WDR7, ABCC4, ACO1,
GEMIN6, ABCB1, PIGN, ASAH1, LOC100507303, ACAA1, ADSS1, PTRHD1, BE328720, LOC150776, DXO, UBTD1, SLC4A8, HLA-E, NCS1, RILP, NTAQ1, AK093362, AI652703, AI580142, MIMS1, KMT5A, NAPEPLD, CD2BP2, ENSA,
BRS3, MCCC2, MCM2, SBSPON, LINC02693, MED28, CDHR5, VPS35L, SEMA5A, BRI3, TMEM14A, UBE2Z, VSIG10L, TRAFD1, DNAJB9, PSMC1, REEP3, NARS1, RIOK2, EIPR1, GARNL3, TARS3, ATP8A1, SRSF11, IGKV1OR2-108,
FECH, FOSL2, H2BC6, PI4K2A, H78106, PEDS1-UBE2V1, COG1, NAPB, ATXN1L, RAB4A, EIF4B, ERO1B, SWI5, KLF4, CFAP410, SDHA, BSPRY, YBEY, MAGT1, ZFPM1, CDH17, LIPG, SPTBN2, GNPNAT1, LIMCH1,
SPR, GFI1, SLC5A1, CDV3, ATG10, SLC11A2, BCAT1, PDHB, RBM47, ITPK1, USP22, SRFBP1, TSEN15, AW292017, SPG21, CTSH, DENND4C, F10, ANKRD30B, CCSAP, SPON1, TMEM151B, IFT140, PARP4, SCCPDH,
NUDCD2, SEC24A, TTC9B, SRSF7, HSPBAP1, COG2, EHBP1, RPL3, ITGAE, ARHGEF10L, SNHG29, CSNK2A2, HNRNPH2, SPIN1, STK39, KPNA2, 229395_AT, RNF114, CARD19, AI344415, RHOBTB3, AI632091, SLC25A12, B3GALT4, CD79B,
KLHL24, C12orf75, AW290940, AU151107, 242139_S_AT, PPP1R3B, ATG12, SPCS3, BYSL, TOB1, ALDH1L1, AL042817, TCIM, SLC17A9, AK000019, EFCAB14, CCNDBP1, TMEM101, HNF1B, DPH2, KLF7, NPC1, FRG1, SKA2, PARD6G,
AW291714, PFKP, AKAP5, AW615274, AL390143, LOC440335, NDC1, ODAM, P4HA1, BG435723, ANXA13, PSMD11, HOXA5, PFKL, PGK1, HACD3, TEKT4P2, GPATCH4, ABRACL, TRIM24, SYTL1, PIK3R2, HIF1A, NOL10, GNG12,
RTRAF, FUBP1, RASGEF1B, BE567130, EHBP1L1, ARHGAP45, EIF2S2, TARDBP, SH3TC2, SLAMF6, SNRNP27, RAD18, KRTCAP3, TXNDC9, AP3S2, DDAH2, CMAS, METTL21A, PAPOLA, SH3BGRL2, TRIB1, MARCHF5, FLOT1, CTDSPL, STAMBPL1,
CNST, CYBB, SHFL, CDC42EP5, EIF3F, ZFYVE21, COA5, LINC00673, CARD10, EPS8L2, LOC100289026, AI634355, AV648433, LINC00261, SLC71A1, CABLES1, ARL14, SLC35A5, YBX1, DNAJA4, ZFP36L1, ZNF639, NPL, RFWD3, LOC100506691,
BRI3BP, ERCC1, EIF3J, NAGS, NAPG, ABHD6, MCRIP2, PLCD3, SARS1, NEMP1, TOE1, CGGBP1

Study: GDS4386
